AB-40-HA80_0.1uM
Homo sapiens, Harmonizome dataset NIBR DRUG-seq U2OS MoA Box Gene Expression Profiles

Dose=0.1uM, Metoclopramide, Dopamine Receptor Antagonists targeting DRD2 (Novartis, 4168)

Link: https://pubchem.ncbi.nlm.nih.gov/compound/4168
Set type: drug perturbation
Association: gene-drug perturbation associations by differential expression of gene following drug perturbation
Measurement: gene expression by RNA-seq

Increased expression (8):
RPL32 MYL6 SERP1 NTMT1 ZMPSTE24 RPL31 PRRX2 RPL37
